MRTO4
Homo sapiens, Harmonizome dataset CM4AI KOLF21J CRISPRi Gene Perturbation Atlas

mRNA turnover 4 homolog (S. cerevisiae). This gene encodes a protein sharing a low level of sequence similarity with ribosomal protein P0. While the precise function of the encoded protein is currently unknown, it appears to be involved in mRNA turnover and ribosome assembly. [provided by RefSeq, Jul 2008] (NCBI Entrez Gene Database, 51154)

Set type: gene perturbation
Association: gene-gene perturbation associations by differential expression of gene A following perturbation of gene B
Measurement: gene expression by RNA-seq

Increased expression (683):
PARVA, TMEM184B, TRAF3, LRRN3, TMEM134, VWCE, TMEM87B, INTS7, SLC25A24, BECN1, CDH11, JAM2, IFT57, MTIF2, ELL, POLN, RAD51, IMP4, ATP1B2, P4HTM, COL9A1, EPHB2, GPR153, SFT2D2, EED,
EMC7, CRISPLD2, KDM4C, MRPL17, SS18L1, POLR3H, RGS17, TCEA2, MGAT1, PUS1, GXYLT1, MIER2, TRIP6, NEK9, ZNF501, NUAK2, ARK2N, SAC3D1, RELL2, GOLGA6L9, PLIN5, SCRN2, CAPN10, DDX59, VPS36,
WDR41, PAK1IP1, CFTR, TMEM38B, TSGA10, TMEM158, IFT38, DCAKD, NDUFAF1, ZNF674, CCNE1, RAB25, NOTCH2NLC, FANCL, ZNF611, AP1S1, SEPTIN3, GTF2H3, SELENOV, NBPF26, NQO1, PKN3, ZNG1B, PCSK1, CTXND1,
THRB, TRNP1, TSPAN15, KAT8, CTPS1, SAMM50, AEN, GLIPR2, POC5, ZNF559, MPC2, SLC68A1, ITSN2, ADA2, SNX13, TUBA1A, ZNF557, PCDHB5, PRMT6, ADAMTS15, DDX41, PON2, ZSCAN23, KIAA0319, TMEM151A,
ISG20, GOLGA4, SLC35G1, CYB561D2, USP51, TMEM243, THAP2, SMAP2, EGFL6, ZNF502, RPUSD1, NECAB3, SH3RF3, VCPKMT, CD4, AMN1, ZNF287, LDHD, BLACAT1, COL4A3, CCDC110, PPARA, JAG1, TMEM26, TMEM120A,
RDH14, THAP10, ADM, RSPO4, CCDC141, EXO5, SLC3A1, ALKBH4, NSMAF, ATP11B, TOR4A, KNDC1, PAPPA2, CHTF18, MTERF2, OLIG1, NUDT8, NUDT7, KCNJ8, INA, CMYA5, FBLN5, PEX13, RNF43, AIFM3,
TEC, FBXO8, COL8A1, TNFSF11, CCT8, NHEJ1, PRTG, ATN1, KDM6B, MORN3, ORAI1, SLC30A3, HECTD3, EML3, ASB18, SNTB1, COL8A2, REPS2, NUP210L, DEGS1, ARPIN, ARL17B, C17orf58, HEXIM2, SLC5A11,
CNTNAP5, SUSD1, SUSD3, CA4, PDLIM3, HES6, CA2, TCF7L1, ARHGEF18, ERVK3-1, SCAF1, CACNG5, PRMT2IP, GPR137B, TRIM73, ANKRD18B, NRAS, CABLES2, SBNO2, FDXR, PAIP2B, PPP1R11, SGK3, SARDH, SYT17,
TONSL, USP43, ACSL1, ANO1, HUS1, SF3B6, PKD2L2, SEMA4G, LIN9, CC2D1A, MAN1C1, FKBP2, FDXACB1, TUBGCP6, YIPF4, ETFDH, PAPOLG, ENKUR, GCA, HSH2D, ANKRA2, ALOX5, INSIG2, TAF13, SH3BP5,
MAGI3, NGEF, ZNF267, OCLN, C11orf71, TSPAN9, XKR5, SYNPR, ASB2, ASB7, DARS2, BMPR1B, GIPC2, ATOSA, SLC49A3, TMEM121B, ODAD3, INSYN2B, MEIOC, H3C8, ALKAL2, CFAP95, H3C6, NPIPB12, H2BC4,
MTNAP1, MSANTD7, FERRY3, DRC8, INTS6L, CFAP300, LRATD1, COQ8B, FAM241A, CYRIA, INTS11, CZIB, SHFL, PRH1-TAS2R14, H4C1, PAK5, ABITRAM, HASPIN, BUB1B-PAK6, H2BC12, SKIC2, PGAP4, LHFPL6, SPMIP4, AIM2,
EIF2B5, MLLT1, IFT20, TLE1, PCDHB12, MBD4, ZNF280B, IRF3, IRF2, PANX2, ARAP1, TELO2, KIT, DSG1, PRRG3, NPHP1, CALCB, SPARCL1, LCMT2, RBM34, FOXL2, SBK2, ZNF586, SRR, ATG2B,
MLH3, CRYZ, UCK1, CDK5RAP3, GZF1, C16orf95, SPDYE5, ZDHHC15, ATP13A1, ATP13A2, GTF3C3, RTKN, TMEM231, CTU2, FOXI3, NYNRIN, ATP2B2, THOC3, THOC2, ST3GAL4, TMEM178A, HIF1AN, SAMD14, STARD8, BCDIN3D,
C15orf40, PHTF1, CCDC102B, TTC7A, PTK2B, C2orf68, MTFR1L, LRRCC1, TOR3A, ZNF639, HLA-DRA, MEX3D, MTMR8, TGFBR3L, ICE1, CDK5, PRKCD, UBXN1, HSPB6, PLCB2, PRRT1, ZNF256, C1QTNF2, PRR14, CDKL1,
MCAT, CERS2, PRDM4, AP4B1, MAP1LC3B2, KLHL15, FAM8A1, ANKAR, PMM1, KLHL14, RBMXL1, PNN, MECOM, PPFIA4, HGSNAT, PLA2R1, SLC25A30, PCYT2, GNMT, IFI30, LCN2, DNAJC14, EIF4EBP3, SCML2, SMIM20,
OTUD7B, TADA2B, PRSS3, KCNS3, PIH1D1, PLBD2, ARHGAP27, KCNK6, LYSMD3, SETMAR, RIN2, PTPN3, ZKSCAN7, PHLDA3, TMEM186, TAF5, ANGEL2, ANKRD13B, MCTP1, MCTP2, C4orf51, TRIM21, UGT3A1, GPR157, SULF2,
PALM3, MANSC1, GAL3ST3, ACBD7, CHN2, AXL, CCDC88B, ZP3, P2RX7, MET, FEZF1, NHERF2, ABHD17A, GSAP, RIMS3, KIFC2, CFAP61, MKNK1, LRP2, ANTXR2, PLEKHF2, MSR1, ATAT1, AARD, SLC36A1,
KLK8, ZNF333, KLC4, SFRP5, C8orf88, MXRA8, PLCL1, CHST14, LRRC1, TSPYL2, LRRC3, MORN1, PLD1, RRP9, ACSBG1, ATF6B, KBTBD8, ZNF513, RBM22, EPHA5, ARL6, NFKB1, HSPBP1, TMEM37, HSD17B6,
ERCC1, ERCC5, CDH18, PLGRKT, ANKRD33B, TCIRG1, DCAF4, SLC52A2, ISYNA1, ERMAP, ZNF622, ZSCAN18, ACOT11, RABAC1, RMDN3, ACY1, PCDH17, NFKBIB, FOS, ABHD12B, ZNF426, SFR1, DDHD2, LMOD1, TMEM130,
MYO15B, FCHO1, PHF8, JAK2, FXYD3, VGF, NWD2, STEAP1, C12orf42, CFAP57, RXRA, HARBI1, EFNB2, UNC5B, ZNF268, TSNARE1, GRPR, PSMF1, PATL2, DCLRE1B, UMAD1, TEN1, CCP110, TRAF6, GRM5,
NABP2, SHKBP1, PFKFB2, SMCO2, DZIP1, TMEM167B, OLFML2A, SDC3, RTEL1, ANKH, HACD4, SYT9, IKZF2, PDZK1, DPPA2, AURKAIP1, RTN4R, CBY3, CRIP1, ABAT, TTLL7, NOA1, WDR90, G6PD, CA11,
ART3, ELK1, LGI1, SEC61A2, LGI4, SPHK2, PTCHD4, CFLAR, SLC39A13, EIF1AD, BMP4, CHD3, CMTR2, MANEAL, SLC43A2, GPAA1, SLC44A4, GMNC, ZNF345, FOXB1, B4GAT1, MMP2, CCDC28B, MSTO1, MRFAP1L1,
NAT14, EIF3C, PORCN, SPRYD4, CIB1, NCKAP5, FRMPD4, ENHO, XPR1, CDADC1, GLRX, SPATA18, APCDD1L, ECM2, MAPK15, TBC1D25, C1RL, ANKRD31, HLA-F, GRWD1, SLC24A4, HLA-G, CRYBG3, SLITRK3, C11orf42,
GREB1L, DDX39B, INPP5K, VPS37D, LOXL1, ATP7B, PRDX2, DENND2C, EPB41L1, PSD2, DNAH7, ORMDL3, R3HCC1, SLC25A23, GALC, SLC35E3, PCSK2, C5orf47, RSPH9, AKTIP, BOD1L1, ANKRD26, PGRMC2, SH3RF1, UBA3,
PMS1, GABRB3, ZNF462, NBDY, PLPP1, PSMC1, EEF1G, WDR36, VAV2, ST3GAL6, STK25, STS, EXOC2, STXBP5L, ACBD3, GGCT, MEST, TBC1D1, DHX40, LIG1, C6orf62, ZIM3, GLTP, UTP25, TMEM163,
GASK1A, CPSF1, ZNF20, URM1, ARHGEF4, RPUSD4, CTH, SYN1, ORC5, ERCC2, DDX19A, FAM111B, ALDH16A1, C8orf82, MPI, GMPR2, FBXL7, CLIC4, NOC2L, TENT4B, MCM2, CSPP1, NDUFA13, TOPBP1, ADAM23,
DLGAP2, KATNB1, SLC2A10, LBH, ZBTB49, ANKRD39, SFI1, CLPX, DNAL4, ODF2, TRIM52, TATDN2, RMC1, BTN3A3, KLF3, ZMYM5, CAPN1, DNAJC18, PRKCG, PODXL, GTF2A1, GSDMB, FAM120AOS, PCMTD2, SLC20A1,
TAB2, CASP3, HNRNPA1, LTAP1, PSMD11, EHMT2, SFRP2, CDK19

Decreased expression (183):
BRD7, EPN1, IFNAR2, POLR2G, ARG2, LARP7, UNC119, DUSP6, TSR1, SLC44A2, NENF, KLHL29, CREB3, USF2, RWDD3, PCBD1, GPR173, BACE2, RPAP3, CEP63, NETO1, FGD1, DDX55, ZNF75A, CCDC146,
TES, SIRAL1, TNFAIP8L2-SCNM1, PCGF2, NISCH, ATF2, BRINP1, ZNF234, TFB1M, MYO1F, DENND5A, AP3D1, METTL14, AIP, EIF2B2, CISD3, BUD31, TMEM263, USP45, EMG1, COMMD2, FAM149B1, PHF12, PRRC2A, AK5,
MAP3K20, ATPSCKMT, COP1, FAAP100, MARCHF8, LY6E, LSM10, SYT14, AKAP9, ISCA2, LSM14B, NARF, WDR33, PYDC1, ZNG1E, AGL, FPGS, CDK1, SAT2, PPM1A, ZNF680, TOR1AIP2, RIMOC1, NSUN7, RAB39A,
SLC4A1AP, RBCK1, NDC1, AGGF1, USB1, PRIMPOL, CDKN3, FCHO2, ZKSCAN2, ENOX2, NOL4L, MAN1A1, CMC4, TM2D1, CCDC50, NEK6, EDF1, MAP3K13, C5orf22, ATRNL1, MRPL10, GABPB2, DPH7, RIMKLB, ALG6,
ZNF417, HLA-A, BCL2, EBP, PYGB, USPL1, SCLT1, BROX, DENR, COL6A2, SNCAIP, GEMIN6, ITGB5, PPP1R3B, MOB1B, PDE9A, RUFY1, SP3, IFT43, SOCS4, VARS1, DESI1, RSU1, ANKRD12, DGKH,
GAB1, COPB2, DUSP5, PELI1, SIAH1, GRK3, PET100, ECPAS, MELK, ZNHIT3, DOCK6, DOCK11, BRAT1, MFN2, BAG6, UGDH, PROCA1, TMEM203, BLTP3A, FEM1A, RBM15, GUSB, UHRF1, EVA1C, CFL2,
ZNF670, PIP4K2B, ATP8A2, LSM7, FBL, DAXX, FRA10AC1, MYL9, SPOCK1, ADAM22, RNF149, GRK6, FAM168B, ATXN3, LMAN2, TRIM16, CASP8AP2, TMEM205, PFDN1, DYNC2H1, ATP1A1, ZNF217, PPRC1, CUEDC2, FAM53C,
TOX3, MPPED2, OPN3, MINK1, VLDLR, TBK1, BAG1, EXOSC1
